# Dsrna-Sting-Interferon Potentiates Pd-1 Check-Point GSE146076 2

Organism: Mus musculus
Source: Enrichr library RNAseq Automatic GEO Signatures Mouse
Set type: genes differentially expressed between conditions of a GEO RNA-seq study

Up-regulated or higher (250):
2310009B15Rik, 2700099C18Rik, Ace, Acsbg1, Adam8, Adgre5, Adgrf4, Ak4, Akr1c13, Akt3, Amotl1, Ankk1, Ankrd37, Anln, Antxr1, Ap3s1, Arhgef25, Arl5a, Asf1b, Atoh8, Atp11b, Atp13a3, Atp8b2, AW822252, Bbox1,
Bmf, Bmp2, Bmp7, Bnip2, Bnip3, CAAA01147332.1, Capg, Cav1, Cbx6, Ccna2, Ccng2, Ccni, Cdc42se1, Cenpe, Cep250, Cep55, Cfap20dc, Cfl2, Chml, Cib2, Clca3b, Cldn7, Col4a5, Cox7a2l, Crlf2,
Csf2ra, Cyp26b1, Dusp18, E2f1, Eci2, Eef1b2, Eef1g, Eef2, Eeig2, Egln3, Eif5, Eml1, Epb41l1, Ephb3, Espn, Fam53c, Fanca, Fau, Fbxo9, Fgfr3, Flot1, Foxm1, Fras1, Fut2, Fzd4,
Galnt7, Glb1, Gm10273, Gm14137, Gm15427, Gm15500, Gm20431, Gm5641, Gm7536, Gm9625, Gm9794, Gm9892, Gprc5b, Gzf1, H2ac13, H2aj, H3c1, H3c11, Hey1, HIST1H2AP, Hmgcll1, Hr, Hspa4l, Hspg2, Dap,
Id1, Ier5l, Igsf9, Il3ra, Impdh2, Ing1, Irf2bpl, Itga3, Itga6, Jag2, Elk3, Kcnk6, Kctd11, Mpp1, Kif5b, Klhl42, Klhl5, L1cam, Lamb1, Lamb2, Lamb3, Ldlrap1, Lrrc20, Lrrc75a, Ltbp4,
Maff, Maged2, Map3k10, Mapk11, Megf6, Mid2, Mmp28, Mpdz, Mvb12b, Mybl2, Nab2, Nanos1, Nbdy, Nebl, Neurl1b, Nfil3, Ngef, Nipal2, Noct, Nod1, Notum, Nptxr, Nqo1, Nr2c2, Ociad2,
Id3, P4ha1, Pabpc1, Padi3, Papss1, Parpbp, Pcdhgb2, Pcgf3, Phldb1, Pias3, Plekhg2, Plxnd1, Mbp, Prkar2b, Prune2, Psat1, Ptms, Ptprs, Pxdn, Pygl, Rack1, Rassf7, Rbx1-ps, Rcor2, Rhbdl2,
Rhobtb3, Ripk4, Rpl3-ps1, Rpl31, Rpl37a, Rplp0, Rps11, Rps12-ps3, Rps14, Rps18, Rps19, Rps29, Rps3, Rps3a1, Rrm2, Rsrp1, Samd14, Sav1, Sec14l1, Sema3f, Sema4c, Serpine1, Setd7, Sgms2, Sgsm1,
Sirpa, Slc15a2, Slc37a4, Slc38a6, Slc6a6, Smad3, Smad6, Smad7, Smim3, Smoc2, Smtnl2, Sorcs2, Sox12, Spef1, Rp2, Stx2, Surf1, Svip, Tcaf2, Tedc1, Tenm4, Tent2, Tgfa, Tgif2, Thsd7a,
Tk1, Tmem158, Tmie, Tmtc4, Tnni2, Top2a, Tpt1-ps3, Trp53i11, Ttc39a, Ttc6, Ttll7, Ube2m, Ulk2, Upk3bl, Usp45, Vasp, Vgll4, Wdr26, Wif1, Wnt4, Wtip, Zdhhc18, Zdhhc20, Zfp395, Zfp397

Down-regulated or lower (250):
9930111J21Rik2, Abcb1b, Abcc5, Acss2, Acta2, Adamts15, Adamts1, Adar, Adh7, Aen, Ak1, Alas1, Aldh1a1, Alg3, Apol9a, Apol9b, Arg1, Asb13, Atg9b, Atp6-ps, Atp6v1c2, B2m, Barx2, BB114814, Bscl2,
Bst2, C330018D20Rik, Cbs, Ccl20, Ccn2, Cdcp3, Ces2b, Ces2e, Champ1, Chid1, Chka, Clca1, Clca3a2, Clu, Cmpk2, Cmtr1, Col4a1, Coq8a, Creg1, Csf1, Cspp1, Ctsa, Cxcl1, Cxcl10, Cxcl3,
Cxcl5, Cyp27a1, Cyp2f2, Cyp4v3, Dcaf11, Dcn, Ddx39b, Ddx60, Dhx58, Gpt, Dtx3l, Eda2r, Edn1, Egln2, Eif2ak2, Eif2b2, Eme2, Entpd8, Erap1, Fcgbpl1, Frmd4a, Gadd45b, Gas6, Gbp2, Gbp3,
Gbp7, Gbp9, Gm11841, Gm9755, Gpatch4, Gpnmb, Gsdmc2, Gsdmc3, Gss, Gsta3, Gsto1, Guk1, H2-D1, H2-K1, H2-Q4, H2-T22, H2-T23, Herc6, Hsf2bp, Ifi27, Ifi27l2a, Ifi35, Ifi44, Ifih1, Ifit1,
Ifit1bl1, Ifit2, Ifit3, Ifit3b, Ifitm1, Igfbp5, Igtp, Iigp1, Il20rb, Irf7, Irf9, Irgm1, Irgm2, Isg15, Kank4, Kctd14, Kit, Krt1, Krt10, Krt13, Krt14, Krt16, Krt17, Krt23, Krt4,
Krt79, Lancl1, Ldhb, Ldhd, Lgals3bp, Lgals7, Lgals9, Lrtm3, Ly6e, Map6, Mapre2, Mcam, Mmaa, Mmp7, Moxd1, Mreg, Mroh4, Mrpl41, Mx1, Mx2, Nmi, Myo6, Naip5, Nkx3-1, Nlrc5,
Nsun3, Nt5e, Nupr1, Nutf2, Oas1a, Oas1b, Oas1g, Oas2, Oas3, Oasl1, Oasl2, Ogfr, Omp, Parp10, Parp12, Parp14, Parp9, Pdxk, Pgap6, Phf11d, Pigr, Plcd4, Plekhs1, Pmm1, Pnpo,
Porcn, Ppan, Ppbp, Prmt6, Prr9, Psmb9, Psme1, Pspc1, Ptp4a3, Rad9b, Rasd1, Resf1, Rhox5, Rigi, Riox2, Rnase4, Rnf213, Rogdi, RP24-560O24.2, Rsad2, Rtp4, S100g, Saa1, Samd9l, Scgb1a1,
Serpinb6b, Serpinb9, Slc40a1, Slfn2, Smarca2, Smim8, Sp100, Spon2, Sprr2a1, Sprr2a2, Stat1, Stat2, Sult1a1, Sult1c2, Tap1, Tap2, Tapbp, Tgm2, Tgtp1, Thbs1, Timp3, Tmem176a, Tmem176b, Tnfsf13, Tnxb,
Tom1, Tor3a, Trex1, Trim12a, Trim12c, Trim21, Trim26, Trim34a, Trim34b, Uba7, Ube2l6, Ugt1a6a, Ugt2b34, Upk3a, Uros, Usp18, Vkorc1, Vmn1r-ps128, Vnn1, Vnn3, Wfdc12, Xaf1, Zbp1, Zc2hc1c, Zfp518a

Study: GSE146076
